Set: BE-49-AQ65_1uM
Species: Homo sapiens
Database: Harmonizome dataset NIBR DRUG-seq U2OS MoA Box Gene Expression Profiles
Description: Dose=1uM, Cgp-37849, NMDA Antagonists;Glutamate Ionotropic Antagonists targeting GRIN1, GRIN2A, GRIN2B, GRIN2C, GRIN2D (Novartis, 5950212)
Link: https://pubchem.ncbi.nlm.nih.gov/compound/5950212
Set type: drug perturbation
Association: gene-drug perturbation associations by differential expression of gene following drug perturbation
Measurement: gene expression by RNA-seq

Increased expression (23):
RPL32, MYL6, SERP1, UBE2C, NTMT1, CISD1, CDC20, PRRX2, TGFB1I1, RPL37, ENAM, CBARP, UQCC3, KRT18, LMNA, RACK1, CCNI, RPLP2, MRPL41, POLR2I, RNASEH2C, RPL11, ATP5ME

Decreased expression (1):
- HLA-B (major histocompatibility complex, class I, B)
